gossypol-4296
Homo sapiens, Harmonizome dataset CMAP Signatures of Differentially Expressed Genes for Small Molecules

Set type: small molecule perturbation
Association: gene-small molecule associations by differential expression of gene following small molecule perturbation
Measurement: gene expression by microarray

Increased expression (99):
ACAN, ADM, AMIGO2, ANGPTL4, ARC, ARG2, ARID5A, ARNT, ASNS, ATF3, BIK, BRF1, CBS, CHAC1, CLDN18, CLIC4, CPEB3, CTBP2, CXCL2, CXCL3, CXCL8, DDIT3, DDIT4, DEPP1, DNMT3A,
DST, DTNA, DUSP1, DZIP1, EGR1, EPM2A, EPRS1, FGL1, FLT1, GADD45A, GCNT4, GK, GPR22, H1-3, HMOX1, HSPA6, IL2, IL33R, IL6ST, INE1, IRF4, JUN, KCNG1, KDM7A, KLF4,
MAP1B, MED18, NDRG1, NFIL3, NIBAN1, NUDT18, NUPR1, PADI2, PCK2, PDGFA, PFKFB3, PFKFB4, PLIN2, PLOD2, PMAIP1, PPIA, PRIM2, PTGS2, PTX3, PVT1, RHEB, RND1, SLC1A4, SLC7A11, SSTR2,
STC1, STC2, STOML1, SUGP1, TBL1Y, TBR1, TEAD1, TEX14, THBD, THSD4, TMEM74B, TNFAIP3, TRIB3, TRIM25, UPP1, VEGFA, WRNIP1, WSB1, WTAP, ZFX, ZNF235, ZNF609, ZNF771, ZSCAN32

Decreased expression (99):
ABCA7, ACBD4, ADAMTS1, ARHGEF16, ARHGEF26, B4GALNT1, BACH2, BAP1, BTBD2, CASKIN2, CBX8, CCDC106, CCNE1, CD82, CENPT, CHRNA9, CHST10, CIAO3, CISH, CLIP2, CORO1A, CRMP1, CRY2, CYP1A1, DUSP9,
EFNB1, EN1, EN2, EPN3, ERN2, EVPL, FAM53C, FBXL7, FCGR2A, GALNT14, GLDC, GLS2, GNA14, GPRASP3, GRM6, H1-0, HOXC13, IFNA17, IGSF3, INHBB, IQCC, JCAD, KCNJ2, KDM5C, KIAA0319L,
KLHL25, KLHL36, LHPP, LRRC61, LRRK1, MAGI1, MICOS10P1, MXD3, NID2, NPY1R, OSR2, PAIP2B, PC, PGP, PLEKHF1, PLEKHO1, PLXNB3, POLL, PRB3, PRR15L, PRR4, RHOBTB2, ROBO3, RPL10L, SERPINB2,
SHPK, SIRT6, SLC1A3, SLC44A1, SLC4A8, SLC9A8, SMPD2, SOX21, SP140L, TBXAS1, TCEAL2, TNFSF12, TNRC6B, TNS2, USB1, VANGL1, WDR62, WNT10B, XRCC3, ZBTB22, ZMYM3, ZNF222, ZNF426, ZNF639
